Organism: Homo sapiens
Source: Harmonizome dataset Carcinogenome Chemical Perturbation Carcinogenicity Signatures
Set type: small molecule perturbation
Association: gene-small molecule perturbation associations by differential expression of gene following small molecule perturbation
Measurement: gene expression by L1000 assay

Increased expression (147):
- TIAM1 (TIAM Rac1 associated GEF 1)
- ADRB2 (adrenoceptor beta 2)
- NUDT9 (nudix hydrolase 9)
- CHMP6 (charged multivesicular body protein 6)
- E2F2 (E2F transcription factor 2)
- HLA-DMA (major histocompatibility complex, class II, DM alpha)
- CBR3 (carbonyl reductase 3)
- MLLT11 (MLLT11 transcription factor 7 cofactor)
- HERC6 (HECT and RLD domain containing E3 ubiquitin protein ligase family member 6)
- AMDHD2 (amidohydrolase domain containing 2)
- NOSIP (nitric oxide synthase interacting protein)
- NOL3 (nucleolar protein 3)
- GPER1 (G protein-coupled estrogen receptor 1)
- STK10 (serine/threonine kinase 10)
- PRR15L (proline rich 15 like)
- CLPX (caseinolytic mitochondrial matrix peptidase chaperone subunit X)
- PRKCH (protein kinase C eta)
- RRAGA (Ras related GTP binding A)
- SNAP25 (synaptosome associated protein 25)
- DYRK3 (dual specificity tyrosine phosphorylation regulated kinase 3)
- APBB2 (amyloid beta precursor protein binding family B member 2)
- SIRPG (signal regulatory protein gamma)
- CCL2 (C-C motif chemokine ligand 2)
- IKBKE (inhibitor of nuclear factor kappa B kinase subunit epsilon)
- OAS2 (2'-5'-oligoadenylate synthetase 2)
- HEBP1 (heme binding protein 1)
- HLA-DRA (major histocompatibility complex, class II, DR alpha)
- TBPL1 (TATA-box binding protein like 1)
- ZNF589 (zinc finger protein 589)
- ANO1 (anoctamin 1)
- HLA-DRB4 (major histocompatibility complex, class II, DR beta 4)
- PLSCR1 (phospholipid scramblase 1)
- GNA15 (G protein subunit alpha 15)
- MRTFB (myocardin related transcription factor B)
- NUBP2 (NUBP iron-sulfur cluster assembly factor 2, cytosolic)
- CCR5 (C-C motif chemokine receptor 5)
- PRB3 (proline rich protein BstNI subfamily 3)
- NOD2 (nucleotide binding oligomerization domain containing 2)
- SMAD3 (SMAD family member 3)
- YTHDF1 (YTH N6-methyladenosine RNA binding protein F1)
- SIX1 (SIX homeobox 1)
- ARHGAP28 (Rho GTPase activating protein 28)
- SHB (SH2 domain containing adaptor protein B)
- LAG3 (lymphocyte activating 3)
- IL21 (interleukin 21)
- LILRA4 (leukocyte immunoglobulin like receptor A4)
- TXNL4B (thioredoxin like 4B)
- CITED1 (Cbp/p300 interacting transactivator with ED-rich tail 1)
- SPAM1 (sperm adhesion molecule 1)
- PEAK1 (pseudopodium enriched atypical kinase 1)
- LPAR2 (lysophosphatidic acid receptor 2)
- GPR19 (G protein-coupled receptor 19)
- ASB7 (ankyrin repeat and SOCS box containing 7)
- PRB4 (proline rich protein BstNI subfamily 4)
- CD101 (CD101 molecule)
- TM2D3 (TM2 domain containing 3)
- LAIR2 (leukocyte associated immunoglobulin like receptor 2)
- ASXL2 (ASXL transcriptional regulator 2)
- NKAIN1 (sodium/potassium transporting ATPase interacting 1)
- HOXA1 (homeobox A1)
- DHX58 (DExH-box helicase 58)
- ACOT2 (acyl-CoA thioesterase 2)
- CBX4 (chromobox 4)
- CABP5 (calcium binding protein 5)
- CTXND1 (cortexin domain containing 1)
- FOXL1 (forkhead box L1)
- HTR2B (5-hydroxytryptamine receptor 2B)
- UBASH3A (ubiquitin associated and SH3 domain containing A)
- CD5 (CD5 molecule)
- RFC5 (replication factor C subunit 5)
- IL10RA (interleukin 10 receptor subunit alpha)
- ACSM5 (acyl-CoA synthetase medium chain family member 5)
- SLC17A9 (solute carrier family 17 member 9)
- ASIC4 (acid sensing ion channel subunit family member 4)
- PCBD1 (pterin-4 alpha-carbinolamine dehydratase 1)
- LCT (lactase)
- GML (glycosylphosphatidylinositol anchored molecule like)
- NFATC4 (nuclear factor of activated T cells 4)
- GPR32 (G protein-coupled receptor 32)
- MAP3K6 (mitogen-activated protein kinase kinase kinase 6)
- PRDM16 (PR/SET domain 16)
- RBM19 (RNA binding motif protein 19)
- CYP2C19 (cytochrome P450 family 2 subfamily C member 19)
- IL1RAPL1 (interleukin 1 receptor accessory protein like 1)
- BTN2A2 (butyrophilin subfamily 2 member A2)
- RAB20 (RAB20, member RAS oncogene family)
- SLC5A7 (solute carrier family 5 member 7)
- COL11A2 (collagen type XI alpha 2 chain)
- IKZF1 (IKAROS family zinc finger 1)
- PLEKHG5 (pleckstrin homology and RhoGEF domain containing G5)
- CD200R1 (CD200 receptor 1)
- ADAM19 (ADAM metallopeptidase domain 19)
- HIVEP3 (HIVEP zinc finger 3)
- NGF (nerve growth factor)
- SIX2 (SIX homeobox 2)
- OPCML (opioid binding protein/cell adhesion molecule like)
- COL9A1 (collagen type IX alpha 1 chain)
- HOXD12 (homeobox D12)
- TLR5 (toll like receptor 5)
- IL3RA (interleukin 3 receptor subunit alpha)
- BPIFA1 (BPI fold containing family A member 1)
- NBAS (NBAS subunit of NRZ tethering complex)
- PFKFB1 (6-phosphofructo-2-kinase/fructose-2,6-biphosphatase 1)
- KCNH4 (potassium voltage-gated channel subfamily H member 4)
- RAG2 (recombination activating 2)
- MAPKAPK2 (MAPK activated protein kinase 2)
- OR1G1 (olfactory receptor family 1 subfamily G member 1)
- OR7E24 (olfactory receptor family 7 subfamily E member 24)
- CHRNA6 (cholinergic receptor nicotinic alpha 6 subunit)
- SIM1 (SIM bHLH transcription factor 1)
- FBXL8 (F-box and leucine rich repeat protein 8)
- HLA-DMB (major histocompatibility complex, class II, DM beta)
- GFRA1 (GDNF family receptor alpha 1)
- PGBD5 (piggyBac transposable element derived 5)
- PTPRT (protein tyrosine phosphatase receptor type T)
- SKI (SKI proto-oncogene)
- CAPN10 (calpain 10)
- HAS2 (hyaluronan synthase 2)
- CSK (C-terminal Src kinase)
- BACH2 (BACH transcriptional regulator 2)
- CLEC1A (C-type lectin domain family 1 member A)
- TAC3 (tachykinin precursor 3)
- TNFRSF1B (TNF receptor superfamily member 1B)
- FOXA2 (forkhead box A2)
- ITGAX (integrin subunit alpha X)
- EDA2R (ectodysplasin A2 receptor)
- DNMBP (dynamin binding protein)
- SNN (stannin)
- MTMR10 (myotubularin related protein 10)
- PIK3C2B (phosphatidylinositol-4-phosphate 3-kinase catalytic subunit type 2 beta)
- RYR3 (ryanodine receptor 3)
- TRPV4 (transient receptor potential cation channel subfamily V member 4)
- LY86 (lymphocyte antigen 86)
- PDE8B (phosphodiesterase 8B)
- PLXNB3 (plexin B3)
- CHRM5 (cholinergic receptor muscarinic 5)
- SFT2D2 (SFT2 domain containing 2)
- PRB2 (proline rich protein BstNI subfamily 2)
- OR1E2 (olfactory receptor family 1 subfamily E member 2)
- SPATA31A3 (SPATA31 subfamily A member 3)
- AFF3 (ALF transcription elongation factor 3)
- FERRY3 (FERRY endosomal RAB5 effector complex subunit 3)
- SLC7A6 (solute carrier family 7 member 6)
- HTR1E (5-hydroxytryptamine receptor 1E)
- HTN1 (histatin 1)
- MC3R (melanocortin 3 receptor)
- LYRM9 (LYR motif containing 9)

Decreased expression (61):
- HMGCS1 (3-hydroxy-3-methylglutaryl-CoA synthase 1)
- DNAJB1 (DnaJ heat shock protein family (Hsp40) member B1)
- DNM1L (dynamin 1L)
- PCNA (proliferating cell nuclear antigen)
- CDC20 (cell division cycle 20)
- KDM3A (lysine demethylase 3A)
- IARS2 (isoleucyl-tRNA synthetase 2, mitochondrial)
- CCNB2 (cyclin B2)
- PECR (peroxisomal trans-2-enoyl-CoA reductase)
- HERPUD1 (homocysteine inducible ER protein with ubiquitin like domain 1)
- RFC2 (replication factor C subunit 2)
- PPP2R3C (protein phosphatase 2 regulatory subunit B''gamma)
- PUF60 (poly(U) binding splicing factor 60)
- DDX3Y (DEAD-box helicase 3 Y-linked)
- RNF167 (ring finger protein 167)
- FADS2 (fatty acid desaturase 2)
- OXA1L (OXA1L mitochondrial inner membrane insertase)
- ZMIZ1 (zinc finger MIZ-type containing 1)
- NVL (nuclear VCP like)
- ETS1 (ETS proto-oncogene 1, transcription factor)
- PAIP1 (poly(A) binding protein interacting protein 1)
- SPAG4 (sperm associated antigen 4)
- CASP3 (caspase 3)
- SQLE (squalene epoxidase)
- DDX39A (DExD-box helicase 39A)
- BUB1B (BUB1 mitotic checkpoint serine/threonine kinase B)
- CRK (CRK proto-oncogene, adaptor protein)
- CYP51A1 (cytochrome P450 family 51 subfamily A member 1)
- CDKN2AIP (CDKN2A interacting protein)
- PCNP (PEST proteolytic signal containing nuclear protein)
- DNAJB6 (DnaJ heat shock protein family (Hsp40) member B6)
- MSMO1 (methylsterol monooxygenase 1)
- SLC7A5 (solute carrier family 7 member 5)
- TXNRD1 (thioredoxin reductase 1)
- KIAA0930 (KIAA0930)
- SCRIB (scribble planar cell polarity protein)
- LSM5 (LSM5 homolog, U6 small nuclear RNA and mRNA degradation associated)
- IFT57 (intraflagellar transport 57)
- TMEM267 (transmembrane protein 267)
- MYO1D (myosin ID)
- NUP155 (nucleoporin 155)
- HSPA6 (heat shock protein family A (Hsp70) member 6)
- FKBP9 (FKBP prolyl isomerase 9)
- BIK (BCL2 interacting killer)
- CCT5 (chaperonin containing TCP1 subunit 5)
- SRP9 (signal recognition particle 9)
- CDC25B (cell division cycle 25B)
- GMCL1 (germ cell-less 1, spermatogenesis associated)
- GPAA1 (glycosylphosphatidylinositol anchor attachment 1)
- AVL9 (AVL9 cell migration associated)
- HIPK1 (homeodomain interacting protein kinase 1)
- ACTN4 (actinin alpha 4)
- ARL2 (ARF like GTPase 2)
- H2AC19 (H2A clustered histone 19)
- GIPC1 (GIPC PDZ domain containing family member 1)
- INAVA (innate immunity activator)
- ICE1 (interactor of little elongation complex ELL subunit 1)
- KLF11 (KLF transcription factor 11)
- TBC1D15 (TBC1 domain family member 15)
- BRIX1 (biogenesis of ribosomes BRX1)
- PADI2 (peptidyl arginine deiminase 2)

Gene list: CRCGN008_HEPG2_24H:M12
barium chloride dihydrate 1.26 um perturbation at 24 h in HEPG2 (Carcinogenome)
